Organism: Mus musculus
Source: Enrichr library RNAseq Automatic GEO Signatures Mouse
Set type: genes differentially expressed between conditions of a GEO RNA-seq study

Up-regulated or higher (250):
1700010I14Rik, 1700088E04Rik, AC109138.1, Acaa1b, Acacb, Acy3, Adck1, Adra2b, Ak3, Ak7, Ak9, Alpk2, Ankrd23, Anln, Anxa8, Arhgap6, Arhgef19, Armc10, Armc3, Atp8b5, Bbox1, BC035044, Carns1, Ccdc121, Ccdc146,
Ccdc180, Ccdc190, Ccdc33, Ccdc66, Ccdc81, Ccdc89, Cd24a, Cdc20, Cdhr3, Cdhr4, Cdk1, Cdkn1a, Cep97, Cetn4, Cfap126, Cfap161, Cfap221, Cfap43, Cfap44, Cfap52, Cfap68, Cfap91, Cimap1b, Cimip5, Clic4,
Clxn, Cmtm3, Cnn3, Cntn3, Coq7, Cpa2, Cpne2, Crocc, Crocc2, Crygn, Ctsw, Cux1, Cpn1, Cyp20a1, Cyp4f14, Cyp4f16, Daw1, Dbt, Ddo, Dlec1, Dnaaf6, Dnah11, Dnah12, Dnah2, Dnah3,
Dnah5, Dnah8, Dnai3, Dnali1, Drc11, Drc12, Dynlt4, Efcab12, Ehd1, Eif4a3, Elmod2, Enkur, Eno1, Ercc6l2, Ezr, Fam149a, Fam47e, Fancm, Fbln7, Fgd5, Fndc3a, Folh1, Foxj1, Ftl1-ps1, Glo1,
Glo1-ps, Glp1r, Glul, Gm11992, Gm16477, Gm16503, Gm20661, Gm3543, Gm38941, Gm4181, Gm43064, Gm5619, Gm6166, Gm6180, Gm8226, Gm973, Got1l1, Gpr55, Gpt2, Gramd1c, Gstp2, Guca1b, Gzmk, H3c14, H4c18,
H4c9, Hspa12b, Hydin, Ica1l, Igfbpl1, Itgb5, Itpr2, Kcnj10, Kynu, Lbhd2, Lefty1, Lpo, Lrrc18, Lrrc23, Lrrc36, Lrrc71, Lrrc74b, Lrrc78, Map3k19, Map3k20, Mapk15, Mdh1b, Miip, Mlf1, Mrc2,
Mroh8, mt-Nd6, Mtch1, Myb, Naaladl2, Nhlrc4, Nme9, Nnat, Npm3-ps1, Nup62cl, Nvl, Nwd1, Nxpe4, Or52a24, Ovca2, Pgbd1, Pierce1, Pkd2l1, Ppp2r5b, Prob1, Proz, Prr29, Psg16, Ptx4, Rad21l,
Rassf8, Rbl1, Rcbtb2, Rftn2, Rgs22, Rhcg, Ribc2, Rimklb, RP24-160I20.1, Rpl10a-ps1, Rpl35a, Rpl7, Rpl7a-ps5, Rps13, Rps15a-ps7, Scg5, Sclt1, Scube3, Sema3a, Sertad4, Sfi1, Slc14a2, Slc25a26, Slc27a6, Slc6a19,
Snrnp35, Sntn, Sox1, Sp8, Spag16, Spag17, Spag6l, Spata21, Spef2, Sptlc2, Srsf3, St8sia2, Stc2, Stoml3, Stpg1, Suclg2, Tbc1d10c, Tgif2-ps2, Tm7sf3, Tmem116, Tmem44, Tnfrsf8, Traf1, Trpc3, Trpc4,
Ttc16, Ttll10, Ttll3, Tubb4b-ps1, Ubxn10, Unc93b1, Ush1g, Vinac1, Vmn2r87, Wdr11, Wdr49, Wdr83, Wdr93, Wfikkn1, Whrn, Zfp488, Zfp521, Zfp868, Zfp933, Zfp982, Zfp984, Zfp991, Zic1, Zic4, Zic5

Down-regulated or lower (250):
Prkce, Nlrp6, Syt4, Spata4, H2-Q5, Bcl7a, Pitpnm3, Lonp2, Arglu1, Tdrd6, Il21, Id2, Gm7707, Cav1, Zfp791, Prdm8, Aif1, Smim10l1, Nptxr, Abi3bp, Scn1b, Dglucy, Rad52, Atp23, Chrm3,
Tmem198b, Acsl5, Ankmy2, Rpap2, Ftl1, Lamp5, Alkbh2, Taf9, Fbxo34, Clcn6, Npm3, Adamts4, Cd72, Lmbr1, RP23-179K7.3, Cpeb1, Tmem70, Ddx47, Plk5, Tafa1, Slc26a8, Ttc8, Slc25a51, Rnf207, Lsmem1,
Xndc1, Prmt9, Ccdc59, Cd47, Il10ra, Gm42933, Ssbp2, Rab35, Gm5124, Nwd2, Sla2, Nuak1, Acaa1a, Stx1a, Plk4, Iffo1, Zfp974, Anxa7, Spmip3, Man1c1, Prxl2a, AA413626, Tdp1, Fkbp10, Adissp,
Htt, Mansc1, Stat6, Tor3a, Ccn3, Olfm1, Lamc2, H2-T13, Ccne1, Tagap1, Prrt2, Arl6ip5, Gm14292, Plch2, Acvrl1, Gpr22, Gm44922, Magohb, Cadm3, Pikfyve, Atp1a1, Slc30a3, Zp1, Plekha4, Rps13-ps1,
Tbc1d22a, Ttpal, Sac3d1, Thoc1, Mri1, Pigs, Hgsnat, Gm44958, Fbxl2, Lama4, Ramacl, Napb, Tctn3, Neurod1, Slc30a7, Nrn1, Zfp239, Iigp1, Pld3, Gm13991, S100b, Fam163b, Opn4, Gm3752, Hspa9,
Trmt9b, Ppif, Lsp1, Phf1, Gnaz, Als2, Mapk8, Rasl11b, B230217C12Rik, Terf1, Slc16a11, Ggps1, Pik3cd, Calhm2, CAAA01147332.1, Ddi2, Micu3, Lmo3, Rps2-ps6, Zkscan1, Dhdh, Fibp, Rspo3, Gdpd3, Far2,
Washc2, B230307C23Rik, Fam234b, Selenok, Pdxdc1, Camkk1, Ift140, Tgfbr3, 4930503L19Rik, Srsf3-ps, Rsl1, Nos3, Bhlhe40, Pdhb, Mef2c, Gm17833, Ssh3, Rnps1, Cops6, Gmpr, Zfp998, Acbd4, Cmpk2, Gapdh-ps16, Chchd1,
Gtpbp6, Pdzrn3, Luc7l, Wdfy1, Aox3, Abcb8, Mtrfr, Rsph3a, Syt17, Ccm2l, Frzb, Cmtr1, Gcdh, H2-K1, Slc38a11, Igfn1, Ippk, Casp9, Gm2956, Abcc8, Rcan1, Dmtf1l, Bbs7, Srsf6, Kctd10,
9330151L19Rik, Mllt6, Brd8dc, Glt8d1, Gucy2g, Rgs11, Camk1d, Dab2ip, C1qc, Gls2, Capn3, Cfl1, Gal3st3, Tigar, Syce2, Ints13, Ppil1, Prkcg, Kifc1, GM17732, Trmt5, Atrnl1, Fabp5, Mrps26, Csnk2a1,
Cdkl4, Polr3d, Gm10284, Rnf8, B4galt3, Bbip1, Ccdc124, Syk, Bltp3a, Gm10548, Phtf1, 6330549D23Rik, Haghl, Gprin1, Bhlhe22, Snap25, Kcnk2, Coro2a, Rtn4rl2, Dhx35, Map4k2, Srp54b, Gm7887, Mpv17l, Tbl1xr1

Gene list: Effect Amphetamine Overactive Lines GSE117045 3
Study: GSE117045
